Gene set: Down-regulated Proteins In Cerebellum Of 10 Mon HD Q175 Mice Vs Q20 PXD005526
Species: Homo sapiens
Database: Enrichr library HDSigDB Human 2021
Set type: gene signatures collected for Huntington's disease research
Resource: https://www.hdinhd.org/

Genes (46):
MIEN1, KCNIP4, TCERG1, PM20D1, GJA1, KIAA1549, CDK19, SYT7, HTT, CASP6, GRIN1, RRAGB, PLCB3, FKBP8, CLINT1, NAB2, TMEM67, CBLN3, PIGN, PRRT2, EXPH5, ABT1, GDF10, ADCYAP1, SYT3,
SPOCK3, PPP2R1A, SYNPO, RASAL1, RIMS4, MLF2, PHC3, CELF2, SPARCL1, GRM4, MOBP, CAMKK2, TNS1, ALAD, CRYAB, ATL2, TSPAN2, UQCR11, CA4, ARID5B, ARHGAP26
